Organism: Homo sapiens
Source: Harmonizome dataset LINCS L1000 CMAP Chemical Perturbation Consensus Signatures
Set type: small molecule perturbation
Association: gene-small molecule associations by differential expression of gene following small molecule perturbation
Measurement: gene expression by L1000 assay

Increased expression (171):
HIGD1B, METRN, TEAD1, SENP7, GNG10, RNF170, CHST2, TRAPPC3, SMAD2, PIGQ, TM4SF1, SMS, NEU2, GNAT1, METTL9, MPG, AOAH, LIM2, LYRM1, PDZD7, TMEM100, NIPSNAP2, LYPD1, CDK17, RAB40AL,
MPI, ZNF768, RAB40A, PLEKHF1, FSCN2, LGALS3, TMEM106B, MFHAS1, LIFR, GRSF1, LPAR6, TSKS, LGSN, MPIG6B, BRD7P3, FBXW4P1, NOC3L, PACSIN3, ZWINT, PDE4D, SEC22A, RBBP8, LBR, CGA, PTP4A2,
FBXO22, PWP1, SUCLG2, FJX1, BMP5, FAM149B1, PDE10A, HIF1A, BMPR1A, SORD, THYN1, KYAT3, PRPS2, MSLN, KIFC3, PRMT3, KLF3-AS1, TNFAIP2, TNFSF12, HEY2, PHYH, POLE2, UBA3, VCX2, IFNA6,
TNFRSF14, RFK, MID1, GEMIN6, MCMBP, C3orf18, MRPL24, MRPL3, PSMA4, SRPK2, ABCB9, ZNF135, CHST12, TMEM62, COX11, SPAG16, DHRS11, CD46, PDLIM4, CLDN4, NUBPL, ACOT9, SRCAP, MEAK7, NPAT,
CYTH3, CAMK1, FIS1, REXO5, TLE6, GPR157, HBQ1, CCDC25, APOO, LIMS1, WSCD1, FNDC8, YAP1, TCIM, RBMX2, AIMP2, CDH15, CDR1, SNX4, TRIO, CTNNA2, PLPP2, UBE2N, ELF2, SLC25A37,
TXNRD3, STEEP1, QTRT1, RAB32, RGS9, TRMT61B, LRP5L, TECPR2, TBL1XR1, GRIA4, MSANTD2, SLC25A13, BABAM1, CRYZL1, CASP1, RHOBTB2, UPK3A, UTP11, USP32, RBBP7, CD7, TNFRSF10C, CYP24A1, S100A6, ADRA2C,
GNG11, PARP3, XPA, SLC39A1, MPZL2, PICALM, STK17A, CLDN16, UEVLD, IFT81, POLR2G, DDX4, OTOF, DYNLL1, SLC30A9, MYL5, ZSWIM1, AGFG1, NTN3, LAMA1, PON2

Decreased expression (225):
TESK1, SCUBE3, MYBL2, MAP1A, CD27, TYW1, SLC29A3, CDKN1A, AHSA1, ZNF215, MLEC, BAZ1B, FKBP4, PRTN3, ZNF324, NTSR1, MAT1A, STARD5, HSP90B1, CRELD1, RUSC2, KCNN1, GNAI2, ZNF335, HPX,
PKMYT1, DNAJA1, ZNF384, GSTA1, PRPF8, SUPT5H, SEC14L1P1, UBE2O, CLSTN1, TCP1, NIPAL2, MZF1, PRRC2B, CACNB1, C6, MARS1, SEL1L3, GREM1, HSPH1, DENND1C, GNAO1, EPX, GPSM3, PDIA4, SON,
TREML2, HSPB1, TMEM214, TSPYL2, PEX2, TM4SF5, SUPT6H, SLC36A1, PSMC4, F5, HECTD3, ZNF574, TTC3, SNHG14, PPIP5K1, BHMT, AKAP9, SIRT7, NCOA3, HSPA5, CPB2, ZFP36, CLEC4M, HUWE1, CD74,
ZBTB24, PRCC, ATP2B2, CXXC1, PTPN7, CD79A, MRPL18, SEL1L, HSD17B6, MAPRE2, PPP6R3, ITM2C, GFI1, HYOU1, ADRM1, AUP1, WAS, CRELD2, AEBP1, KMT2B, A1CF, NFE2L1, NUCLEOLIN, ZNF331, SLC39A14,
ADH1B, SLC30A3, GFUS, LGALS4, VSNL1, GLI3, CFHR2, TSC1, ANG, ZC3H3, HIVEP3, CYP4F12, EIF3K, NPIPA1, CDV3, BST1, BAG6, AAAS, APCS, UGT2B15, SMAD5-AS1, HOXC11, NAGK, SREBF1, ZXDC,
CLK3, MED12, ACOT7, CD4, ADH1C, UGGT1, PON1, XKR8, ARHGAP33, CLASP1, TXNL4B, NKRF, CCT3, TLN1, FBXO41, SLC43A1, ATG13, STAT2, PKD1P1, TOMM40, GRM2, AFTPH, SMU1, SV2A, UFM1,
TGFB1, HAUS5, CDK2AP2, FMO5, SIDT1, VCP, DLG3, GYS1, SAA4, PPP6R1, SNRNP200, HSD17B4, ANXA10, SRPK3, KLHL18, HABP2, ST13, RADX, ZBTB40, ALDH3B2, VPS39, MBL2, PER1, TRPM6, AQP1,
PI4KA, GPBP1L1, CNTNAP1, MBD4, EPHB6, ZNF408, TMEM50B, MORF4L2, DENND4B, GIT2, HCFC1, HMGCS2, NXPE4, ATP1A1, CYP1A2, ELMO2, LINC03124, ZNF107, DNAJA4, MAP3K9, CES1, CWC25, CLK2, VAC14, INA,
ART1, UBQLN4, LIG1, RPS20, AARS1, IGSF3, NHERF1, STAG3, FBP1, DRC4, SLC25A28, NACA, CA2, TAPT1, RFNG, YIPF3, PBX3, DIO1, HTRA1, IRAG2, UBE2Q1, CARS1, COPA, FOXH1, MAPT

Gene set: BRD-K10452371
